Interleukin-3_mouse_M2 macrophages (RAW264.7 cells)_GSE73564_ligand:235
Mus musculus, Enrichr library Ligand Perturbations from GEO

Study: GSE73564
Set type: genes differentially expressed after treatment with a ligand
Resource: http://www.ncbi.nlm.nih.gov/geo/

Up-regulated or higher (321):
1110019B24Rik, 1190001L17Rik, Pierce1, 1700025L06Rik, 1700049E17Rik2, 1700069P05Rik, Cracdl, 2200002J24Rik, 2810459M11Rik, 3110056K14Rik, 4833415N18Rik, 4833444G19Rik, Semp2l2b, 4930448K20Rik, 4930518J20Rik, 4930533I22Rik, 4930535E02Rik, 4930544M13Rik, 4930557B21Rik, 4930572J10Rik, 4930578I06Rik, Trim80, 5730405A10Rik, 8030431J09Rik, 9930111J21Rik2,
A130012F09, A430093F15Rik, A730021G18Rik, A730056A06Rik, A830036E02Rik, Mir124-2hg, Abcg3, Acp5, Actn2, Adcy4, Adh4, AF529169, Pax1dt, Akr1b7, Alox12e, Angptl2, Ankrd1, Anpep, Aqp1, Arg1, Arg2, Armcx5, Asphd2, Ass1, Aste1,
Atf3, Atoh7, Atp6v0d2, Atp6v1c2, Fgf12, Baiap3, Batf3, BC065403, Bcar3, Bcl6b, Bex4, Bhlhe40, Bik, Btbd17, Btg4, C1qa, C1qb, C1qc, Mir503hg, C4b, Rnf125, Cabp7, Casp6, Gm57858, Ccdc80,
Ccl1, Ccl2, Ccl24, Ccl3, Ccl4, Ccl7, Ccr5, Cd200r1, Cd200r3, Cd274, Cd34, Cd36, Cd3d, Cd74, Cdh15, Cdh3, Cdsn, Ceacam5, Celsr1, Ch25h, Chi3l1, Chil3, Chst11, Chst7, Ciita,
Cilp, Cish, Cldn3, Clec4a3, Clec7a, Clrn3, Col14a1, Cox4i2, Crhbp, Crip3, Cst7, Cxcl15, Cyp2s1, Cyp4f39, D430036J16Rik, Dhrs3, Dkk2, Dkk4, Dmrtc2, Dnaaf19, Dnaaf4, Dse, Dusp26, E230016K23Rik, E230029C05Rik,
Edn1, Efhc1, Egr2, Eln, Erich3, Etv4, F10, Fabp4, Fas, Fbxl13, Fbxo15, Fbxo16, Fbxw18, Fbxw26, Fcgr2b, Fitm1, Fkbp9, Folr2, Foxf2, Fpr1, Fsd1, Gata2, Gata3, Gdf6, Gdpd4,
Gem, Gm10199, Gm12100, Pramel26, Gm20747, Gm2518, Gm4230, Gm4827, Gm8179, GMCL1L, Gnb4, Gpr45, Gpr62, Grm1, Gsta1, Gsta2, Gstt1, Gstt4, H1f3, H2-Ab1, H2bl1, Hapln4, Hbegf, Hs3st4, Hsf3,
Htr1f, Htr2a, Htr5b, Hvcn1, Ica1l, Ier3, Igf1, Igf1os, Il10, Il13ra2, Il1b, Il1r1, Il1rn, Il31ra, Il4i1, Ipcef1, Iqcf1, Iqsec3, Irf4, Itgax, Izumo2, Kank1, Kazald1, Kcna4, Kcnc4,
Kcnj1, Kdelr3, Klk8, Lair1, Lctl, Lhx8, Lilrb4a, Lims2, Lipn, Lmcd1, Lmod3, LOC102631960, LOC102637961, Lrrc7, Lrrtm1, Ltb4r1, Mcam, Mcoln2, Mertk, Mgl2, Mindy4b-ps, Mmp12, Mmp14, Moxd2, Mrc1,
Ms4a7, Mtmr7, Mttp, Mustn1, Myh3, Mylk2, Myt1, Nedd9, Nes, Nfil3, Obp1a, Obp1b, Or8k21, Or4c105, Or4a74, Or2n1, Or2w4, Or2y1g, Or7a40, Or5p54, Or2at4, Or51a6, Or10a5, Or8b43, Or8g53,
Ovgp1, Paqr9, Pdlim4, Penk, Pir, Pla2g12b, Plekhf1, Plk2, Plxdc2, Ppp2r3a, Pramel4, Pramel6, Prkg2, Prok2, Prss2, Prss21, Prss37, Prss46, Ptn, Pudp, Rbp1, Ren2, Rgs1, Rgs16, Rgs18,
Rhoj, Rln1, Rnf19b, S100a14, Scimp, Scin, Sdr16c5, Serpina3g, Serpinb1a, Serping1, Sftpb, SIGLEC5, Slamf8, Slc14a1, Slc17a6, Slc31a2, Slc6a4, Slitrk4, Smc1b, Smim5, Socs1, Sp8, Spag16, Spag17, Sphk1,
Stac2, Tarm1, Tbxas1, Tdrd6, Tesc, Tfec, Timp1, Tlr8, Tnfrsf13c, Tpm2, Triqk, Trpc6, Tuba8, Vegfc, Vmn1r83, Wbscr25, Wnt10a, Wwc1, Xirp1, Xist, Reg1

Down-regulated or lower (279):
Khdc3, Gal3st2, Tpbpa, Stbd1, Agap1, D830024N08Rik, Fbln7, Itpr3, A830080L01Rik, Wap, Slc29a4, B930042K01Rik, 1700095B10Rik, Axin2, Cdhr1, Ceacam3, 4930544G11Rik, Krtap4-16, Cacng3, 5530402H23Rik, Akr1c18, Gja3, Cep170b, 4930442P19Rik, C130036L24Rik,
1700041G16Rik, Crisp4, Nkx2-6, 9030607L20Rik, Adgrf5, Lemd1, Gfra4, Or51m1, LOC102640545, Col9a1, Gper1, Siglec1, Megf8, Flg, C130079B09Rik, Spmip11, C130076G22Rik, Or14c41, Or4f53, Dtx1, A230059L01Rik, Acss3, Gm3134, Garin3, Fasn,
Psd2, A230107N01Rik, Or14j8, Neurl1b, Noxred1, Plekhh3, Rtl6, Zp3r, Crygs, Tnrc18, Nphs2, 4933402D24Rik, Ttyh3, B830004H01Rik, Pdc, Gzmb, Nkx2-3, Slfn5, 1700013D24Rik, Svs3a, Gata5, F11r, Pgc, Stra6, Rfx4,
Or10g7, Cd96, Apol9a, Hp, 4933406C10Rik, Serpinh1, Ager, Cyp2d12, Or6b3, Gpx6, Pram1, Ifit1bl1, Ssxb14, Lalba, Mx2, Pom121, Kir3dl1, Slc22a14, Zfp174, Sertm2, BC068281, Cox8c, Ifi44l, Nptx2, Atp13a2,
Piezo1, 2510039O18Rik, Hydin, Pnck, Ermap, Khdrbs3, Icosl, Alox5, Numbl, Cyp2r1, Gm5591, Lrp8os1, Catsperd, Szt2, Or10d1c, Abca4, Igfals, Mknk2, Bhlhe23, Hrh2, Kmt2d, Or10z1, Bmf, Plec, 4933400F21Rik,
Ltb, Gipc3, Trav13-5, 1700072H12Rik, Dyrk4, Eef1a2, Gprasp2, Mindy4, Prl8a2, Or13a18, H2-M10.1, Ranbp3l, Enpp5, 4931419H13Rik, Usp43, Sack1h, 5830420C07Rik, Vps37d, N28178, Cypt12, Neat1, Vmn2r-ps54, C030017G13Rik, 4930412F09Rik, Vmn1r26,
1700029N11Rik, Fancf, Rnpepl1, BC043934, Mmp8, Or11g25, Phox2b, Galnt12, Klra3, Pkd1, Cd177, Zfpm1, Pilrb1, Pstpip2, Or55b10, Olfr242, Pglyrp3, Or13j1, Acnat2, Serpina1d, Or9m1, Pcnx3, Nog, Fbxw27, 4833421G17Rik,
Nkx1-1, D430030G11Rik, Albfm1, 8030450B20Rik, Kcnj11, Col9a3, Zic1, Pou3f4, Resp18, B930025P03Rik, Pafah1b2, Or3a4, Gm15545, Notch1, Or5m5, Or4c3, B230206L23Rik, Foxb2, 1700065O20Rik, 2310047N11Rik, Ifi44, Best2, Uts2b, Oas3, Crocc,
Atn1, Rbmy, 4930565D16Rik, Cnnm1, Or1o2, Aatk, Sorl1, Cyp4f14, Tacstd2, Otop2, Cdhr3, E430021H15Rik, Pex6, Cldn34b2, Cyp4a14, Cfap95, Or2t6, Nr1h5, Mas1, 4930432F04Rik, Trp53i11, Or5b109, Pla2g2a, Dnd1, Slc7a4,
BB042571, 1700025F24Rik, 1700001J04Rik, Gm2093, Or1ad6, Or5p55, Gm4532, Afap1l2, Or6z1, Or5p52, Lrrc9, Hmgcll1, Rhcg, 1700012B07Rik, Abca7, 9930024M15Rik, Or8g27, Rtp4, Cxcl10, Gpr142, LOC102632231, Ghrl, Mcpt4, Trpm2, Irf2bpl,
Tlk2, Edar, Cxcl11, 1700097M23Rik, Akr1c6, Nkx6-2, LOC102632135, Sncg, Syce1l, 5330411O13Rik, Scel, Scara3, Atp9a, Cgn, Atp8b3, Mmp3, Prrc2a, Mpz, Abca2, Or5p70, H2-T24, Or52e8b, 1700001K23Rik, Or8d1, 2900018K06Rik,
Ccdc88b, Ints1, AI607873, Adgre5
